# CPC017 MCF7 6H-ag 556-10.0

Organism: Homo sapiens
Source: Enrichr library LINCS L1000 Chem Pert
Set type: genes differentially expressed after treatment with a drug or compound
Resource: https://clue.io/

Up-regulated or higher (25):
PLXNA1 CPD H2BC8 EDA2R FRS3 GPRASP3 CD84 EPN2 PTK2B C5 IL17RC CDHR1 PKLR CCL25 ACAA1 DSG2 RGS5 ATP11B ACP1 DPYD CHST5 CACNB2 RPA2 KCNF1 BIN1

Down-regulated or lower (11):
APRT ABCE1 FAM53B TG SFN ABCC8 HFE IL16 ASGR2 ANAPC5 NR4A3
